Set: EGFR.PRKCB CPC018 HEPG2 6H:BRD-K32292990-001-01-0:10
Species: Homo sapiens
Database: KEA3, L1000FWD kinase drug targets library
Content: genes that change under drugs that target the kinase (L1000)

Genes (463):
POR, PRUNE2, PHLDA1, CBR4, GCH1, RPS11, DHRS2, SERPINE1, DUSP10, CDK12, SH3GLB1, CKAP4, COLEC12, TRD, SLC20A1, CD55, CHIC2, FOSB, SLC1A1, NT5E, SCG5, SERPINB5, CCL20, TMSB15A, ENC1,
GOLGA8H, BCHE, TASOR, IFI44, ITGA6, PLAU, COL10A1, CSGALNACT1, HSPB8, CCDC86, AHR, MAN1A1, CPS1, UPP1, CAST, FST, PTP4A2, KLF4, BTG1, TSPAN13, ACTR1A, JAG1, APOBEC3B, VEGFC, MAP1B,
KRT14, ALDH1A3, KLK10, SALL2, CCNI, LANCL1, NPTN, CEACAM5, TRA2A, NEB, VLDLR, KRT18, SOX11, NKX3-1, CHST2, NFKB1, CLEC11A, KLHDC10, PICALM, GNG11, ICAM1, ABCA1, FCGBP, QKI, HERC5,
BIK, NME4, CRISPLD2, HSPA6, ACTC1, ITM2A, REG3A, CDC25B, MYBL1, IGHM, TNFRSF21, RASA4, RSF1, CXCR4, TYRP1, INHBB, EEF1A2, CA9, MAGEH1, CGA, FOXO1, HMGN3, GCLC, PAWR, DDIT4,
SOX9, MT1H, ERCC1, TIA1, ACP5, BICD2, HSPA1A, HMG20B, GPRC5A, PKP1, GATA6, DUT, RHOBTB3, GLG1, TNFRSF12A, SLC16A6, MEF2C, ATP1A2, ANOS1, VCAN, PCGF2, RRP12, C2CD2, SMURF1, PDGFA,
TACSTD2, STAR, PMP22, PUM3, DSP, NR4A1, NR4A2, LPCAT1, HELLS, PSMD11, OPHN1, MID1, PPFIBP2, MAPKAPK3, IL11RA, CSTA, PTPRM, MDFIC, MAGI2, ETS2, MAFF, RNF128, TRIB1, KCMF1, MT2A,
DAPK1, TFF1, PAPSS2, GJA1, UBXN7, PUDP, ASNS, IL11, PLAT, IL4R, FSD1, SMAD3, TOP2A, EHD1, IER3, OPN3, F2RL1, ELOVL5, AMIGO2, MN1, SIK3, LUM, GLT8D1, ANXA3, PAK1,
VWA5A, NHERF1, PDGFRA, GALC, CEMIP, MPHOSPH9, UGT2B28, THBS1, CRELD2, GEM, AOC1, WSB2, KRT4, CXCL5, BTG2, MCL1, EIF2AK2, GINS1, GPNMB, P2RY13, NEFL, TBC1D31, PSMD2, BEX1, MT1HL1,
CDKN2C, RUNX1, GNAL, GPER1, DOK4, BCL6, CD9, HOXB6, BEX3, F3, LY6D, FKBP1B, MSLN, S100A2, PTS, SFN, RGS1, SRC, TGFBR2, QPCT, SERPINB8, RETREG1, CD36, TTN, SNCA,
UAP1, CXCL13, DHRS11, ELF1, BCL10, S100PBP, COPZ1, RNASE3, STX16, HOXB2, LAMA5, SLC25A16, RB1CC1, PAN2, IKZF1, EGR3, TRAM1, CBX5, TAF15, F11R, YAP1, WSB1, RAP2A, TCL1A, MT1E,
INPP1, METTL3, ABL1, MS4A3, TMT1A, YTHDF1, HES1, RBM8A, PRKCB, PSMD10, PXMP2, MAFG, GABPB1, BRINP3, COL3A1, PIK3CD, RCOR1, IL17RB, HNRNPDL, PIK3R1, SLC27A2, CRIM1, SPAG16, IGL, PBX1,
NDRG3, PPP1R3C, CYTL1, PDE4DIP, CALB1, BASP1, SOX4, DNM1L, SPINK1, SLC11A2, ZFP36, KRT17, SARS1, RARRES1, GATM, MNDA, PRIM1, KYNU, ADORA2B, TRIM29, REXO2, SKP2, GAB2, TTI1, SAP30,
RPL38, EIF1, GULP1, PLS1, HSPA8, DUSP6, DES, PROM1, PIP4K2B, MARCHF6, LPP, AZU1, GADD45A, CST3, IFT81, TRIL, SLC7A1, JUNB, RELN, LIF, ATG3, FDX1, PRKD3, ADGRG2, CXCL8,
KDM6B, AK4, NID2, MFAP2, PLAUR, AQP3, KLF10, POLE2, HPRT1, ODC1, FHL1, ARHGEF2, USP34, LEPR, PDE4B, FNDC3B, GREM1, FHL2, DNAJC12, PARP2, DCN, EIF1AX, HAL, ACTN1, IER2,
CXCL11, SQSTM1, INHBA, NAP1L1, NID1, MT1G, CD99, BIRC5, POU4F1, DUSP5, PRKAR2B, TRIM8, SORBS3, ANKMY2, MXRA5, PKIA, CYBA, FOSL1, VSNL1, SESN1, RBP1, PDE10A, MGAM, VDR, STK17A,
PTX3, NEDD4L, TP53TG1, NUCKS1, ABCG2, LAMC2, TIAM1, REEP5, PRSS3, GABBR2, LDLR, U2SURP, RNASE4, MCAM, RNASE2, EGR1, WARS1, RND3, KLF2, SFRP1, HBB, SH2B3, HBEGF, MCOLN1, AMACR,
MEIS2, SEC14L1, PHLDA2, HSBP1, REEP1, CX3CR1, TM4SF4, G0S2, MT1F, CSRP2, RPL27A, PLEK2, KLF7, SCGB2A1, PFDN2, IQGAP2, SERPINA1, SLC4A4, ALCAM, PEX11A, KRT13, PTPN13, BET1, FGB, NPY,
ITGA5, MSH6, PAX6, MGP, CLNS1A, EIF4B, KIF20A, STK39, AREG, PDZK1, DAB2, CYP1B1, SERPINE2, KDELR2, COBLL1, TRAC, PDLIM3, CDO1, MYC, TSPAN31, MICAL2, MT1X, AKR1C3, FABP5, NTRK2,
VEGFA, EYA1, ZDHHC11, TRIM2, HPGD, FLRT3, TJP2, GPRC5B, IDO1, TMEM158, STOM, TMEM97, JADE2
